# Appropriately Arpe-19 Regain Native GSE88848 1

Organism: Homo sapiens
Source: Enrichr library RNAseq Automatic GEO Signatures Human
Set type: genes differentially expressed between conditions of a GEO RNA-seq study

Up-regulated or higher (250):
ZNF483, RABGAP1L, ABCA5, RRAGD, SLC8A1, ARHGEF6, CP, TMEM59, RNF13, C1QTNF5, ATRNL1, SPATS2L, PTPRZ1, TBC1D1, IFIT1, PLA1A, LGMN, CTSK, TMEM38A, SORBS2, VAT1L, PLD5, SERPINF1, PTPRD, TACC1,
BHLHE40, SLC45A2, SULT1C2, CNTN1, GEM, TMEM64, TMT1A, ELOVL7, ENPP2, SYNE2, MAB21L1, PCDH7, MTUS1, CPXM2, GRAMD1B, DSC1, CRISPLD1, LHFPL6, NR3C2, TSPAN12, CKMT2, PPP2R5A, EPAS1, ITPRID2, KCTD4,
CRYBG1, MYO10, TLCD4, FGFR2, PHKA1, GPNMB, NTN4, TIMP3, PTPN13, SNTB1, ACAT1, TCP11L2, AKR1C3, SLC38A2, STRIP2, SLC2A12, PNPLA3, DIXDC1, AK5, PRTG, TNFRSF14, GALNT13, ARHGAP20, SH3BP5, CYP4V2,
ST6GALNAC2, ADD3, TFPI2, PLAAT3, PLCH1, PER3, SLC7A8, LMOD1, IL33, KREMEN1, ARHGEF3, STIM2, PPFIBP2, LONP2, ITGAV, ATP8A1, COL8A2, CALCOCO2, GPR143, TEX2, OSBPL1A, TRPM1, SORL1, CSRNP3, NALCN,
ACADSB, NWD1, N4BP2L1, IL17RD, MAOB, PFKFB2, EPB41L4B, ITGA6, PCDH18, SERPINE3, MRPS6, ANO5, REEP5, C1R, ITGB8, FAM174B, KDM5D, ALDH1A3, CFI, PMEL, ASPH, ATP6V1C2, GRAMD2B, SLC40A1, ASAH1,
MFRP, TRPM3, TYR, FAM13A, RDH5, MEGF9, MYO7A, STEAP2, MPC1, COLEC12, SLC46A3, EMP2, ABHD2, SGK3, OTX2, TGDS, RASGRF2, TMEM86A, TPD52L1, RWDD3, ACSL1, AHCYL2, VEPH1, MFAP3L, GNG11,
CYBRD1, CNTNAP3, GPM6A, PRKCB, KLHL3, MAN1C1, CDR2, PIK3R3, STON2, SYNM, FAM149A, MIA2, PIP5K1B, RASGRP3, LPGAT1, ID2, SMIM43, MYLIP, SLC5A3, GJA1, GAS1, PIP4P2, KCND2, APC, CYP27A1,
GLUL, SULF1, MTSS1, GPCPD1, ABCC5, MAP3K5, ATP1B1, ZNF536, CST3, KCNS3, TMEM268, PDGFD, PPM1K, CLU, DIPK1A, OXCT1, HOMER2, PALMD, SLC16A14, CNGB3, ARHGEF37, TGFBR3, IDH2, SLC3A2, SERPINA1,
SETDB2, ENPP5, CRY2, PARM1, TTC39C, ATP10B, ANK3, PKD1L2, TSPAN5, ADAMTSL3, SH3KBP1, CTNNAL1, TYRP1, GALNT10, RAB27A, RP11-644F5.10, MAF, DAPL1, ADIPOR2, RFTN1, FGD4, C1S, TSPAN10, PPM1B, SGK1,
PDLIM3, SNCA, SFRP1, RBM47, TET1, ITPKB, FAM53B, FYB2, NSFL1C, ANXA6, MCC, MYRIP, TSPAN13, EXPH5, BTC, OR51E2, GULP1, CPVL, SESN3, NPC1, GPR180, NPC2, PPARGC1A, NEDD4L, CTSV

Down-regulated or lower (250):
ACKR3, ACLY, ACSL4, ACTA2, ACTN1, ACTN4, ADAMTS12, ADAMTS5, ANKRD1, ANKRD13A, ANLN, AOX1, AP1S3, APBB2, ARAP2, ARHGAP10, ARHGEF2, ARSI, ARSJ, ATAD2, ATOSB, ATP13A3, ATP8B1, AXL, BAX,
BCO2, BDNF, BEX1, BICC1, BMP1, BMPER, BTBD3, BUB1, BUB1B, C12orf75, C1orf198, CCDC80, CCDC85A, CCN1, CCNB1, CDH10, CDH11, CDH17, CDH2, CDK1, CDK6, CDKN1A, CENPF, CFL1, CITED2,
CKS2, CLDN11, COL11A1, COL12A1, COL4A1, COL4A2, COL5A2, CORO1C, COTL1, CPA4, CREB5, CTTNBP2NL, DBN1, DENND5A, DIAPH3, DLC1, DMD, DOCK2, DOCK5, DRAM1, DSEL, DUSP1, ECT2, EDEM1, ELL2,
ENAH, ENC1, EPHA2, EZH2, F3, FAM107B, FANCD2, FAT3, FBN2, FGF5, FHL2, FILIP1L, FLNB, FOSL2, FSTL1, FSTL3, GADD45A, GFRA1, GGH, GNAI1, GNG12, GPR176, GPRC5A, H2BC18, H2BC3,
H2BC5, H3C3, H4C14, HBEGF, HIF1A, HRNR, ID4, IL18, IL7R, INSYN2B, ITGA5, JPT1, KCNMA1, KCNT2, KHDRBS3, KIF11, KIF20A, KIF23, KIFC3, KLF6, KPNA2, KRT18, KRT33B, KRT8, KRT80,
LGALS1, LMNB1, LOXL2, LRRC59, LUZP1, LYPD6, MAP1B, MARCKSL1, MCAM, MCM4, MCM7, MDM2, MELK, MELTF, MID1, MME, MTHFD1L, MYC, MYH9, MYLK, MYO1B, MYO1C, NCAPG, NCS1, NEDD9,
NF2, NLRP1, NRG1, NUSAP1, OCIAD2, OGFRL1, OPN3, OSBPL3, PALM2AKAP2, PAPSS2, PCLAF, PDE1C, PDIA5, PDLIM1, PDLIM7, PEA15, PHLDB1, PHLDB2, PITPNM3, PLCB4, PLEKHO1, POLR1E, PPME1, PPP1R14B, PRC1,
PROCR, PRSS12, PVR, PXDC1, QSOX1, RAB22A, RAB32, RAB3B, RACGAP1, RALGPS2, RARB, RASGRP1, RBMS3, REXO2, RGMB, RGS7BP, RHOBTB1, RHOC, RIMS1, RND3, RNF144B, RPL7L1, SACS, SAMD4A, SCN9A,
SERINC3, SH2D4A, SH3BP4, SH3RF2, SHC1, SINHCAF, SLC44A5, SMURF2, SOX4, SPDL1, SPEG, SSRP1, STARD13, STK17A, STMN1, SULF2, SYT1, SYTL2, TAGLN, TAGLN2, TAX1BP3, TES, TFPI, TGFB2, TGFBR1,
TGIF1, TLL1, TMEM131L, TMEM178B, TMEM237, TMSB4X, TNFRSF19, TNIK, TOP2A, TP53, TPM4, TPX2, TRIO, TRPC4, TUFT1, TXNRD1, UAP1, UBASH3B, UBE2H, UCHL1, UCK2, UGCG, VGLL3, WNT2B, ZWINT

Study: GSE88848
